Set: Genes Down-Regulated In HD Markers In Human Motor Cortex (HG-U133A) E-AFMX-6
Species: Homo sapiens
Database: Enrichr library HDSigDB Human 2021
Study: E-AFMX-6
Set type: gene signatures collected for Huntington's disease research
Resource: https://www.hdinhd.org/

Genes (35):
ACTB ANKRD29 ARFGEF3 ARL8B BPNT2 BRMS1L CAB39 CDC50A CLIP3 DIRAS1 ENSA ERICH3 ETNK1 FBXL16 GFM2 GPCPD1 GSK3B HSPA8 JAM3 KCNQ5 LMBR1 MKKS MKX NDUFA10 NGEF
NLK OXR1 PDE1A PPTC7 REPS2 RXFP1 SCOC SLC60A1 VTA1 VXN
